BRD-K94012289_OSI-027_SKBR3_24_h_0.04_um
Homo sapiens, Harmonizome dataset LINCS L1000 CMAP Signatures of Differentially Expressed Genes for Small Molecules

Set type: small molecule perturbation
Association: gene-small molecule associations by differential expression of gene following small molecule perturbation
Measurement: gene expression by L1000 assay

Increased expression (61):
- 1060P11.3
- ABCC5 (ATP binding cassette subfamily C member 5)
- ABLIM1 (actin binding LIM protein 1)
- ADIRF (adipogenesis regulatory factor)
- ANXA6 (annexin A6)
- ATM (ATM serine/threonine kinase)
- CDKN1C (cyclin dependent kinase inhibitor 1C)
- CLDN4 (claudin 4)
- COL9A3 (collagen type IX alpha 3 chain)
- CRIP1 (cysteine rich protein 1)
- CRISP3 (cysteine rich secretory protein 3)
- CYTH1 (cytohesin 1)
- DAPK1 (death associated protein kinase 1)
- DEPTOR (DEP domain containing MTOR interacting protein)
- DMAC2L (distal membrane arm assembly component 2 like)
- DSG2 (desmoglein 2)
- EIF2S3 (eukaryotic translation initiation factor 2 subunit gamma)
- EIF4B (eukaryotic translation initiation factor 4B)
- EIF5A (eukaryotic translation initiation factor 5A)
- ELF3 (E74 like ETS transcription factor 3)
- FKBP9 (FKBP prolyl isomerase 9)
- FOXO3 (forkhead box O3)
- GRB7 (growth factor receptor bound protein 7)
- IFITM2 (interferon induced transmembrane protein 2)
- IGFBP2 (insulin like growth factor binding protein 2)
- KAT6B (lysine acetyltransferase 6B)
- KLF6 (KLF transcription factor 6)
- KLHL24 (kelch like family member 24)
- KRT18 (keratin 18)
- KRT19 (keratin 19)
- LGALS3BP (galectin 3 binding protein)
- LIMS1 (LIM zinc finger domain containing 1)
- LXN (latexin)
- MEG3 (maternally expressed 3)
- MMP9 (matrix metallopeptidase 9)
- MPHOSPH8 (M-phase phosphoprotein 8)
- MVP (major vault protein)
- MXRA5 (matrix remodeling associated 5)
- NAP1L1 (nucleosome assembly protein 1 like 1)
- NPIPB3 (nuclear pore complex interacting protein family member B3)
- NPM1 (nucleophosmin 1)
- OBSL1 (obscurin like cytoskeletal adaptor 1)
- OSBPL1A (oxysterol binding protein like 1A)
- PCMTD2 (protein-L-isoaspartate (D-aspartate) O-methyltransferase domain containing 2)
- PLAU (plasminogen activator, urokinase)
- PLEKHA5 (pleckstrin homology domain containing A5)
- POLR1D (RNA polymerase I and III subunit D)
- PRKCH (protein kinase C eta)
- RGS10 (regulator of G protein signaling 10)
- S100P (S100 calcium binding protein P)
- SDC4 (syndecan 4)
- SEPTIN6 (septin 6)
- SLC38A2 (solute carrier family 38 member 2)
- SNHG32 (small nucleolar RNA host gene 32)
- SOX4 (SRY-box transcription factor 4)
- STAG3L1 (STAG3 cohesin complex component like 1 (pseudogene))
- STK10 (serine/threonine kinase 10)
- TACSTD2 (tumor associated calcium signal transducer 2)
- TCN1 (transcobalamin 1)
- TNFSF10 (TNF superfamily member 10)
- WASL (WASP like actin nucleation promoting factor)

Decreased expression (74):
- ABAT (4-aminobutyrate aminotransferase)
- ANP32E (acidic nuclear phosphoprotein 32 family member E)
- ANPEP (alanyl aminopeptidase, membrane)
- ASPM (assembly factor for spindle microtubules)
- AURKA (aurora kinase A)
- BUB1 (BUB1 mitotic checkpoint serine/threonine kinase)
- CA2 (carbonic anhydrase 2)
- CA4 (carbonic anhydrase 4)
- CCNA2 (cyclin A2)
- CCNB1 (cyclin B1)
- CCND3 (cyclin D3)
- CDC20 (cell division cycle 20)
- CDK1 (cyclin dependent kinase 1)
- CDKN3 (cyclin dependent kinase inhibitor 3)
- CENPA (centromere protein A)
- CIT (citron rho-interacting serine/threonine kinase)
- CKS1B (CDC28 protein kinase regulatory subunit 1B)
- CYP1B1 (cytochrome P450 family 1 subfamily B member 1)
- DCXR (dicarbonyl and L-xylulose reductase)
- DDX3Y (DEAD-box helicase 3 Y-linked)
- DLGAP5 (DLG associated protein 5)
- EGFR (epidermal growth factor receptor)
- EIF1AY (eukaryotic translation initiation factor 1A Y-linked)
- FDFT1 (farnesyl-diphosphate farnesyltransferase 1)
- FOXM1 (forkhead box M1)
- GABBR2 (gamma-aminobutyric acid type B receptor subunit 2)
- GABRP (gamma-aminobutyric acid type A receptor subunit pi)
- GLIPR1 (GLI pathogenesis related 1)
- GSTT1 (glutathione S-transferase theta 1)
- HIPK1 (homeodomain interacting protein kinase 1)
- HMGCS1 (3-hydroxy-3-methylglutaryl-CoA synthase 1)
- HMMR (hyaluronan mediated motility receptor)
- IDO1 (indoleamine 2,3-dioxygenase 1)
- ITGA4 (integrin subunit alpha 4)
- KDM5D (lysine demethylase 5D)
- KIF14 (kinesin family member 14)
- KIF15 (kinesin family member 15)
- KIF20A (kinesin family member 20A)
- LMO4 (LIM domain only 4)
- LRRC59 (leucine rich repeat containing 59)
- MAPKAPK5 (MAPK activated protein kinase 5)
- MMP3 (matrix metallopeptidase 3)
- MYBL1 (MYB proto-oncogene like 1)
- NEK2 (NIMA related kinase 2)
- NOTCH2 (notch receptor 2)
- NRCAM (neuronal cell adhesion molecule)
- PBK (PDZ binding kinase)
- PCDH9 (protocadherin 9)
- PODXL (podocalyxin like)
- POSTN (periostin)
- PPP1R3C (protein phosphatase 1 regulatory subunit 3C)
- PTTG1 (PTTG1 regulator of sister chromatid separation, securin)
- RNPS1 (RNA binding protein with serine rich domain 1)
- RRM2 (ribonucleotide reductase regulatory subunit M2)
- S100A7 (S100 calcium binding protein A7)
- SCGB2A2 (secretoglobin family 2A member 2)
- SERPINA1 (serpin family A member 1)
- SLC1A4 (solute carrier family 1 member 4)
- SLC5A6 (solute carrier family 5 member 6)
- SLC7A5 (solute carrier family 7 member 5)
- SPDL1 (spindle apparatus coiled-coil protein 1)
- SPINK5 (serine peptidase inhibitor Kazal type 5)
- SUB1 (SUB1 regulator of transcription)
- SUV39H1 (SUV39H1 histone lysine methyltransferase)
- TGFBI (transforming growth factor beta induced)
- TMEM47 (transmembrane protein 47)
- TPSAB1 (tryptase alpha/beta 1)
- TPX2 (TPX2 microtubule nucleation factor)
- TUBB2A (tubulin beta 2A class IIa)
- TUBB4B (tubulin beta 4B class IVb)
- TUBG1 (tubulin gamma 1)
- UBE2S (ubiquitin conjugating enzyme E2 S)
- WIF1 (Wnt inhibitory factor 1)
- ZIC1 (Zic family zinc finger 1)
